CRCGN015_HEPG2_48H:J08
Homo sapiens, Harmonizome dataset Carcinogenome Chemical Perturbation Carcinogenicity Signatures

ethinyl estradiol 33.1 um perturbation at 48 h in HEPG2 (Carcinogenome)

Set type: small molecule perturbation
Association: gene-small molecule perturbation associations by differential expression of gene following small molecule perturbation
Measurement: gene expression by L1000 assay

Increased expression (7):
- SUV39H1 (SUV39H1 histone lysine methyltransferase)
- AKT1 (AKT serine/threonine kinase 1)
- CDPF1 (cysteine rich DPF motif domain containing 1)
- PLSCR3 (phospholipid scramblase 3)
- GPKOW (G-patch domain and KOW motifs)
- SLC27A3 (solute carrier family 27 member 3)
- SCAND1 (SCAN domain containing 1)

Decreased expression (4):
H2AZ2, SUZ12, TARBP1, FAIM
